Gene list: Azathioprine
Species: Homo sapiens
Database: Enrichr library LINCS L1000 Chem Pert Consensus Sigs
Set type: genes differentially expressed after treatment with a drug or compound
Resource: https://maayanlab.cloud/sigcom-lincs/#/Download

Up-regulated or higher (242):
ESPL1, TYMS, COL4A3, RAP1GAP2, ALOX5, SMAD1, ACP5, PIK3R1, CREBZF, MCM7, NAPA, SLBP, KRT7, CDC37L1, TGFB1, QPCT, PRIM1, NQO1, AKR1C2, CCNG2, KRAS, KCNS3, AZGP1, GNA11, BTBD3,
SIX1, NKX3-1, NUSAP1, GTPBP8, HLA-DQB1, TMSB15A, IFRD2, MSMB, CCN3, DBF4, HDDC2, TRMT5, RFC2, LAMA4, TMEM14B, AKR1C3, GINS1, CDC20, CCNA2, IPO7, FOXM1, CENPF, CCL19, PPFIA4, UGP2,
POMZP3, SHC1, TSPYL5, TMEM158, RERE, CHI3L1, HSPB7, HLA-DQA1, PFN2, MMP9, MYH10, UBE2M, PCGF1, CPE, ID4, MMP13, GSTT1, CTSD, MLLT11, SRP9, RNF144A, DSE, MAGI2, NMU, CPB1,
BCL7A, ALDH3A1, CEMIP, CD46, TPM4, WT1, MAGED1, TGFBI, PHB2, PRDX2, AKAP12, EML3, EIF3B, RASGRP1, MCOLN1, UQCRFS1, DLD, BGN, RAD23B, BCL2L2, CCNF, CCDC85B, VCAM1, TAF6, TMEM126B,
FHIT, ZNF274, AURKB, CTNND1, NUDT15, SLC35E2B, COBLL1, ENG, PEG3, MEST, PRKAR2B, ADGRF5, ERBB3, COMP, SCMH1, COPS7A, MN1, SVIL, COXFA4L2, LPAR6, NXN, FEN1, AKR1C1, PCNA, TOP2A,
SPTSSA, PKM, COG7, SLC38A2, NOTCH3, TRIM28, ASPM, CXCL12, CSGALNACT1, INHBA, FIS1, FST, BAZ1B, SLC25A11, SOCS5, RNF167, KYNU, FAP, TMEM123, TRIB2, CASP2, PTGS2, FAM13A, ID1, CUX1,
IGLL1, CHST2, TFB2M, BCL7B, AKAP9, EHBP1L1, PON3, DCT, DNAJA3, TFPI2, ZNF117, ADARB1, NPY, MGRN1, THBS2, TRRAP, VRK2, KAZN, PCP4, IL7R, TPD52L1, KLHL9, AMPD3, GPNMB, SPEN,
KCNE4, RARRES2, CASD1, LRRC15, DACT1, ALDOA, CS, APEX1, LTF, ZBED5, RRM2, AUTS2, PBX2, DHFR, GNMT, PTK2B, MLF2, LSP1, PKD2, FANCL, TRIB3, MPRIP, MAD2L1, TMEM230, MAP7,
ELP5, GLS, PHACTR2, PRPF19, SMAD7, USP1, PFKM, RHOBTB3, NID2, G6PD, CREB1, CP, CITED2, AEBP1, CDK1, FBXO11, RNPS1, SRPRA, LBH, RAB2A, ARMCX1, SLC25A6, CXCL9, HOXA10, CLEC7A,
PYGB, NUMA1, YME1L1, CLGN, MAT2B, NUAK1, ZWINT, POLR2L, TNFAIP2, IL13RA2, LEF1, PDAP1, LUM, EPHX1, SHROOM2, XYLT1, PHTF2

Down-regulated or lower (248):
RBKS, PBLD, IFIT3, GABRP, TPBG, NES, F3, SERPINA1, TMEM100, GSTM3, FAH, ATF3, DEFA6, SALL1, SPATS2L, SLA, PIPOX, TF, IFIT1, TFPI, EIF4E2, PDZK1, SCD, CRIP1, DPEP1,
RAB11FIP1, PDCD4, OASL, MT1H, GPA33, GAD1, TDG, IFI6, PCSK5, LGALS1, PCK2, LY6D, DKK1, PLTP, LMO2, DHRS9, GATM, DENND2A, AGT, MT1F, TCIM, PLIN3, ABCG2, MMD, PIK3C2B,
VAMP8, TDRD7, HOPX, GPRC5A, KRT20, SEC62, RHBDF2, CEACAM5, F2RL1, ASRGL1, DIO2, SYNM, MCTP1, COL5A2, CETN2, HSPA2, IFI27, IGF2BP3, AREG, MT2A, RAB11A, DEFB1, ACTG2, SPATA2L, CLIC5,
PDZK1IP1, RNASE1, SYBU, AHNAK, RGCC, CARD10, MUC2, CAST, ACSL5, TFF3, TFF1, LPL, CH25H, MATN2, CRABP2, PLLP, NT5E, WIF1, CXCL14, KRT2, CXADR, TNFSF10, VNN1, MT1HL1, PSAT1,
SERPINA5, SERPINB6, SPINK1, LAMA3, LRRC59, MAP2K6, MX1, REG1A, SCPEP1, FBP1, CAPN6, ZFP36L2, BAG3, JAM2, LAGE3, CFD, SCD5, APOA2, MT1X, HMGCS1, LRP4, NAT1, DMBT1, ALCAM, G0S2,
FCGRT, AQP3, B4GALT4, CDH1, EZR, FILIP1L, PODXL, MFAP3L, P2RX4, DSG1, HOMER1, GPM6B, DAXX, SPINK4, KLF4, PAMR1, DLG5, SCGB2A2, USH1C, RBM34, MUC13, ISG15, F13A1, SLC26A3, REG3A,
CST1, MT1G, TOM1L1, RCN1, FABP1, DEFA5, ACSF2, GLA, LEFTY1, TSC22D3, ACKR3, GPM6A, CLU, PCTP, KLF6, TCN1, DRAM1, FCGBP, PI3, LDLR, MSX1, NXT2, TRPS1, CASP7, CXCL8,
LAMC2, S100A10, CRYBG1, PRKCA, STC1, GRB7, CALML4, RIPK2, HMGCR, KCNJ16, ANXA1, LRRFIP1, SQLE, EDN3, HOXB6, HOXB7, SOX9, PNP, ABLIM1, SORD, S100A7, TRIM29, CEACAM7, AOC1, CLTB,
SERPINA3, PLAAT3, EPS8L3, DUSP3, KRT1, FABP4, NMI, OAS1, GPC3, ASS1, NSDHL, FAR2, RHOC, CLCA1, TM4SF4, FOXF1, SPINT2, TUBA1A, MGLL, ARID5B, LGALS4, HSPB8, DRC9, TMC5, ANXA5,
OLFM4, MT1E, HSD17B4, BEX1, CSRP2, EMP1, CHRDL1, TPPP3, ITGB1BP1, BLNK, RASSF2, BBOX1, TSPAN3, RBMS1, TUBB2A, ENTPD1, CA12, PLS1, SI, ISG20, ALDOB, APOB, SNAP25
